Organism: Homo sapiens
Source: Harmonizome dataset CMAP Signatures of Differentially Expressed Genes for Small Molecules
Set type: small molecule perturbation
Association: gene-small molecule associations by differential expression of gene following small molecule perturbation
Measurement: gene expression by microarray

Increased expression (100):
PEX3, LOC730101, LZTS3, BMP6, RANBP1, NEUROD4, MCAM, EPX, EPAS1, RPS4Y1, KIF5C, PGBD5, MYH10, RIMS3, GRIK5, PCNX2, CPM, RAB6B, MARCKS, MPZL1, PCDH9, EPHB2, MYO1E, SCML1, ANG,
CEACAM7, KLF12, TTLL1, THAP10, MARK1, SAFB, WHRN, HTR2A, TMCC1, NR6A1, ADGRL2, CREM, CDS1, TTLL7, ECI2, TPD52L1, TUBB2A, FER, PLEKHA5, DKK2, SSH3, ID3, GABRA4, CYRIA, ITIH4,
PKIG, KLF3, RGL1, BIN1, PAPSS2, LHX2, GLRX, MLF1, POU4F1, GPR65, TSPAN13, CHRM3, PCLO, PLS1, CXADR, MTUS1, TUFT1, ATP13A2, ATP6V1G2, GATM, RNASE4, ULBP2, TPM1, ADD2, PDE4DIP,
PFN2, GCH1, IL15RA, TRIM62, SRPX, VASP, YWHAH-AS1, DNAJC6, CUL2, STON1, CD59, EFEMP2, BEND5, SPINT1, IFNA16, HOXA4, NR4A3, KIR2DS1, ATP7B, HEG1, SERPINI1, HS3ST1, ATP1B1, SEMA4G, ATP8A1

Decreased expression (100):
KPTN, DNAJB2, EXD3, SPI1, PTPRCAP, ZNF768, WDR62, REXO4, PPP4R3B, AP4M1, HP, STAG1, HOXA10, DOK2, RNF126P1, TNFSF4, SMYD5, PDK1, CHST7, ZNF804A, MAGEF1, SENP7, BRIX1, ADI1, EFNA3,
METTL16, SOX12, SIGLEC15, PRR4, P2RY2, DOK5, NRBP1, CIAO3, TRABD, EEF2KMT, MIR22HG, MICA, CYP20A1, IL3RA, HRH2, RCN1, SCGB2A2, RSPH14, TERT, IFRD2, RETN, ABCA7, CHML, SNHG3, ZNF747,
DYSF, TFAP4, LMTK1, GTF2I, AEN, YJU2, HSPA1L, TMEM53, ARB2A, TNFRSF14, ASGR2, MPDU1, CD300C, DSPP, SNX15, ZNF428, FKBP5, P2RY6, TNFRSF10D, AOPEP, ANKRD55, ARHGEF10L, INHBE, TRANK1, ICAM5,
SLC9A8, FSTL3, USP5, IMPDH1, LANCL2, UTP20, TEC, ZNF76, QTRT1, CCDC186, MINAR1, RAB3IL1, THOC6, ITGA2, RNH1, GNB1L, VCPIP1, ARRB1, MAP3K1, KLF1, RNPEPL1, GABRA2, FGGY, ECSIT, MC1R

Gene list: trichostatin A-2474
